Organism: Rattus norvegicus
Source: Enrichr library TG GATES 2020
Set type: genes differentially expressed in rat or human cells and tissues after a compound
Resource: https://toxico.nibiohn.go.jp/english/

Genes (468):
Sik2, Sfrp1, Pdcl3, Afp, Tle4, Snx10, Pcsk9, Krt20, Slc29a1, Prss8, Gpt, Kitlg, Ephb6, Zfp704, Inpp1, Pradc1, Dcdc2a, Pfkp, Cyp2d4, Itgav, Zdhhc2, R3hdm2, Dab1, Adamts7, RPS4L,
Flvcr2, Arl11, Nrg1, Fmo1, Sptan1, Get1, Rab40b, Tkfc, Ivd, PRSS43, Ppic, Ggt1, Adamts5, Plcxd2, Tnfrsf12a, Hmgcr, Obp3, Ca2, Rora, Nectin2, S100a8, Sncg, Ca3, Popdc2, Mgp,
Myh10, Lin7a, St6galnac4, Plod2, Pgm2l1, Polg2, Ugt2b34l1, Lbp, Lcn2, Dstl1, Ifit3, Myh7b, Tsc22d4, Nox4, Rflnb, Rasgef1b, Me1, Neurl3, Vim, Hao2, Hnrnpa1, Atp8a1, Bdh2, Igfbp2, Chmp4c,
Srd5a3, S100a9, Trmt10a, Plce1, Crem, Appl1, Slc37a4, Slc23a4, Agpat3, Cdkl4, Ddhd1, ZMIZ1OS1, Gpx2, Slc46a1, Cldn7, Hmox1, Prss32, Pla1a, Cystm1, LOC134484068, Ifitm3, Btg2, Dpysl2, Ubd, Iqgap1,
Lgals2, Shank2, Sat2, Gas6, Lrtm2, Fgfr1, Rhbdf2, Dhx36, Cdc42se1, Gabrp, Pabpc4, Tagln2, Slc25a32, Meox2, Paqr8, Lrrc28, Krt18, 4933427D14Rikl, LOC120102855, Spin2b, Gnai3, Aig1, Fsd1l, Mcpt1, H2al2l,
Isyna1, Epcam, Ocln, Tmod1, Cdc73, Serpina7, Ckb, Tmem87b, Muc1, Anxa2, Mdh1, Synpo, Slc13a4, Itgb6, Anxa7, Rcan2, Mphosph6, Acot2, Spint1, Slc66a3, Hykk, Raph1, Cd24, Ppp1r3b, Pabpc1l2a,
Cpa3, Ppl, Lysmd4, Cyp1a1, C5l1, Ezr, Tspan12, St14, Slc34a2, Gnmt, Smim22, Sanbr, Cyp3a9, TCPM1, Epb41l5, Myo7b, Cd9, Lgals3, Patj, Npdc1, Ablim1, Abcc3, Myorg, Tent5c, Ajuba,
Pik3ap1, Abcg8, Stk40, Mup4l1, Slc12a2, Wfdc21, Anxa5, Plxnb1, Stac3, Klf6, Riok2, Sirpa, Fhl2, Mmp15, Sds, MUP8, Ccno, Cib2, LOC102550246, Stk17b, Gna14, Gca, Cyb561, Slc25a24, Ankrd44,
Lamc2, GM13377, Aoc1, Dao, Slc6a13, Ablim3, Tmt1b, Armcx3, Vamp7, Ywhaq-ps1, Mtmr7, Prr15l, Fam3c, Ankrd10, Adh7, Myadm, LOC100912449, Enpp2, Caprin2, Nipal2, Anxa1, Apom, Lepr, Prtg, Ca1, Ralgapa1,
Zfp36l2, Col4a5, Acsm2, Rhoc, St8sia1, Eri2, App, Anxa4, Akr1c3, Tsx, Cyp3a18, Inmt, Nedd9, Cd44, RT1-Ba, Gstp3, Acat1, Eogt, Tbcel, Plin3, Armcx1, Ets2, Rbpj, Trip6, Timp1,
Dtx4, Krt87, Hsd3b7, Wsb1, Crym, Pter, Acsm3, LOC102546572, LOC100911946, Paqr9, Qpct, Sox4, Cxadr, Bicd2, Adgrg1, Fmo5, Fxyd3, Ugp2, Sestd1, Magi3, Prom1, Agrn, Siral2, Igfbp7, S100a10,
B3galnt1, Plpp2, Bok, Them7, Fblim1, Gas5, Cyp1a2, Rhob, Dclk1, Apon, Ypel3, Apoa4, Sri, Cldn10, Acacb, Nfkb2, Mmp14, H2bc21, Cidea, Cxcl6, Gys2, Ptpn13, Rtn1, Fn3k, Tspo,
Spp1, Pink1, Ncald, Rgs10, Qprt, Pkia, RT1-T24-4, Klf5, Abhd14a, Pdzrn3, Jun, Cstf3, Col6a3, Kifc3, Ccl20, LOC102550606, Gpt2, Papss1, Tusc3, Zfp367, Inhbc, Trio, Ccdc68, Atp1b1, Trhde,
Rbm15, Ifngr2, Slc22a8, Dcn, Cd276, Enc1, Nrip1, Slc4a4, Slc13a5, Ctps1, Ift74, Mmd, F11r, Mboat1, Ier5, Cep70, Ppp2r1b, Hspa14, Ctps2, Resp18, Acaca, Pdpn, Abcg5, Manba, Slc22a30,
E2f5, Chpf, Eif2b3, Hmgn3, Jund, Acot9, Spns2, Rell1, Tgif1, Cdc50b, Acbd4, Nup98, Plscr1, Ltc4s, Gjd3, Abtb3, Aldh1a1, Fam180a, Gstm3, Nap1l3, Sema3c, Ca5a, Akr1c19, Fndc3b, Ly75,
Gzma, Tmem184c, Spon1, Ppp1r12a, Arpc4, Rgs2, Secisbp2l, Ift81, Bex4, Prodh2, B4galt5, Slc25a4, Foxh1, N4bp2l1, Tspan8, Syne1, Jpt2, Map2, Usp43, Fabp2, Krt19, Zfyve27, Cnpl, CFM1, Prpf4b,
Sctr, Dnajb4, Usp2, Dennd2d, Ptk7, Plekhh1, Ethe1, Capn2, LOC102554026, Ptpdc1, Rtn4, Fam32a, Msln, Neurl2, Pdk4, Mvp, Rgs5, Acot4, Mcm10, Trim24, S100a11, Dpp6, Ncdn, Emp1, Mmp12,
Abcc8, Fgfr3, Tollip, Ppp1r26, S1pr2, Cpq, Magee1, Hsd17b13, Lama5, Etfbkmt, N4bp1, Nfe2l2, Ptgfrn, Acsl3, Aldh1a7, Gtf2f1, Osbpl3, Cryab, Sephs2, LOC100912469, Elapor1, Efhd1, Paip1, Fat1, Tnfaip3,
Gsta3, Cyp4f5, Cldn6, Isg20, Ccdc120, Ctbp2, Slc2a5, Serpinb1a, Tmem98, Nudcd1, Unc5cl, Cxcl16, Btg3, Rbbp8, Aldh1a2, Olr59, Arpp19

Gene set: 28d ANIT
